Organism: Homo sapiens
Source: Harmonizome dataset NIBR DRUG-seq U2OS MoA Box Gene Expression Profiles
Set type: drug perturbation
Association: gene-drug perturbation associations by differential expression of gene following drug perturbation
Measurement: gene expression by RNA-seq

Increased expression (1):
TRMT112

Decreased expression (1):
MCTS1

Gene set: AE-53-IJ74_0.1uM
Dose=0.1uM, Desipramine, Norepinephrine Transporter (NET) Inhibitors;Sodium Channel Blockers targeting SLC6A2 (Novartis, 2995)
Link: https://pubchem.ncbi.nlm.nih.gov/compound/2995
